# P2RX4 knockdown 96h HCC515

Organism: Homo sapiens
Source: Enrichr library L1000 Kinase and GPCR Perturbations
Set type: genes differentially expressed after knockdown, knockout, mutation or overexpression of the named gene
Resource: https://clue.io/

Up-regulated or higher (300):
ABL1, ACACA, ACHE, ACSBG1, ACSL4, ACTB, ADAM15, ADAP1, ADARB2, ADRB1, ADRB2, AFAP1, AFF4, AGAP2, AKT2, ANAPC2, ANXA11, AP2S1, ARFIP1, ARHGAP26, ARID1A, ASCL3, ASIC2, ATF4, ATF6B,
ATG10, ATP6V1D, ATXN3, B3GALNT1, BACH1, BCAT2, BLCAP, CACNA1S, CACNB2, CACNB4, CAPZB, CASP5, CBLB, CBY1, CCR1, CD101, CDH7, CDO1, CHIA, CILK1, CITED1, CMKLR1, CMKLR2, CNNM1, CNOT8,
COPB2, COPS2, CRYZL1, CSN1S1, CSRP2, CTBP2, CUL4B, CYP19A1, DCAF6, DCTN6, DGKQ, DHPS, DOCK5, DPY19L1P1, EBF2, EGLN2, EIF1, ELSPBP1, EPB41L5, ERC2, ETV3, EXOC7, FAAH, FBXL5, FDFT1,
FGL1, FHIT, FIS1, FLII, FLJ20712, FN3K, FSHB, GABARAPL1, GABRA5, GABRG2, GDPD5, GET3, GHITM, GIPR, GLP2R, GNA11, GNB5, GOLPH3L, GPC1, GPR4, GRIA3, GRIN2C, H2BC12, HEATR6, HERC6,
HGC6.3, HHIPL2, HIGD1B, HLA-DRB4, HMGB3P1, HMGCS1, HOMER2, HOOK2, HPS6, HRAS, HRH2, HSD17B7, HTR5A, IDI1, IDUA, IFT38, IK, IKZF1, INSIG1, INTS11, KANK3, KIAA0087, KLHL9, KRT34, LAMC3,
LBX1, LFNG, LILRA5, LIMS2, LIPA, LIPC, LMTK2, LPO, LRRC23, LRRC42, LY6G6E, MAEA, MAGEA8, MAP3K6, MAPK9, MARCHF5, MARK4, MB, MBOAT7, MC3R, MEF2A, MERTK, MEX3D, MFAP1, MLL4,
MNS1, MOS, MPDZ, MRPS18B, MYH2, MYL12A, MYT1, NAA10, NARF, NBPF10, NCDN, NDST1, NEU2, NEUROD4, NIPSNAP1, NKX2-5, NME5, NOS1, NOS1AP, NPPB, NR2F6, NRDC, OSGIN1, P2RX2, PACSIN3,
PCDHGA3, PI15, PICALM, PIERCE1, PIK3CG, PIK3R2, PIP5K1C, PKD1, PKD1P1, PLA2G10, PLCE1, PLPPR2, PNPLA3, POLL, POLR2J, POMC, POP4, POT1, PPARA, PPID, PPP2R1A, PRKAB2, PRKN, PRKRA, PRPF18,
PRPF38B, PRPS1, PRRC2A, PRSS23, PSEN1, PSME2, PTEN, PTENP1, PTOV1, PYGM, QTRT1, RAPGEFL1, RAPSN, RBCK1, REN, RERE, RGS10, RGS14, RHOA, RPL13, RPL19, RPL21, RPL30, RPL31, RPL36A,
RPS12, RPS20, RRP7A, RUSF1, SARDH, SCAMP4, SCARB1, SELENOF, SERGEF, SETDB1, SLC10A3, SLC1A5, SLC6A9, SNTB2, SNX1, SOS2, SPEF1, SRGAP3, SRPK3, ST8SIA4, STK25, STX18, STXBP2, SUMO2, TAC3,
TAF4, TAFAZZIN, TBC1D2, TBC1D30, TBC1D9B, TBCA, TBR1, TCIRG1, TGFB3, THYN1, TKT, TLE5, TLR4, TNNI1, TNRC6B, TNXB, TPM2, TRDN, TRIM16, TRIO, TRIT1, TSGA10, TUFT1, TUG1, UBAP2L,
UBE2K, UQCRC2, VAMP8, VAV1, VEGFB, VENTX, VPS39, VPS53, WASF2, WDR41, WDR83OS, XAF1, XIAP, XKR8, ZDHHC6, ZKSCAN1, ZNF124, ZNF132, ZNF140, ZNF208, ZNF253, ZNF609, ZNF629, ZSCAN2, ZYX

Down-regulated or lower (300):
ABCD4, ACADSB, ADAMTSL2, ADGRL4, AGXT, AKR1A1, ANXA2, AOC2, APC2, ATAD2B, ATF5, ATG12, ATG3, ATP7B, AURKC, BEAN1, BEGAIN, BMP10, BMP8B, BTG3, C1orf216, C3orf36, CALD1, CAMTA1, CAPN2,
CARD10, CASR, CBX2, CCDC68, CCSER2, CD63, CDK6, CDKL5, CHCHD3, CLN6, CNTNAP1, COL13A1, COL4A4, CROCC, CRYGA, CSK, CT55, CTC1, CYP2C19, CYP3A4, CYP3A5, DCAF1, DCX, DDX49, DEXI,
DHODH, DICER1, DLX6, DNASE1L1, DNMT3A, DOLPP1, DSN1, DUSP14, EFL1, EGF, EIF3M, EIF4G2, ENTREP3, EPYC, ESF1, EXTL3, FASTKD4, FBLN2, FBXO22, FBXO24, FGF13, FHOD1, FOXN2, FRK, FRY,
FZD8, GABPB1, GABRG3, GART, GCK, GDNF, GINS4, GJA8, GLMN, GML, GNL3L, GORASP2, GP6, GPATCH3, GPR173, GPR39, GRTP1, GSN-AS1, GTF2E2, GTF3C3, H4C2, H4C5, HAUS5, HJURP, HSPA1A,
HSPA5, HSPA8, IBTK, IDS, IFNA21, IL21R, IL36A, ILKAP, IMPA1, INPP5B, ITK, KATNB1, KCNC3, KCNG1, KDM4C, KIDINS220, KIR2DL1, KRT37, KRT75, LARGE1, LARP4, LGALS13, LIMA1, LINC00260, LINC00474,
LINC00574, LNPEP, LOC100131532, LOC440792, LOC730227, LRRC37BP1, LRRC8E, LY9, LZTS1, MAFF, MAMLD1, MAP7D3, MAPK13, MASP2, MEAK7, MED27, MOK, MPP2, MRPS34, MT4, MTHFD1, MTNR1B, MTOR, MUM1, MVP,
MYBBP1A, MYG1, NAP1L4, NCR2, NDST2, NFATC2IP, NFRKB, NMNAT2, NR1I3, NRAS, NUP160, OR10C1, OR2H1, OR3A3, OR5I1, OR7E19P, P2RY10, PAFAH2, PAGR1, PART1, PATZ1, PAXBP1, PCDHA3, PDGFRA, PDIA4,
PGS1, PHLDA1, PHTF2, PKIA, PLA2G2E, PLAT, PLEKHA8P1, PLLP, PNP, POLM, POP1, PPFIBP1, PPM1G, PPP2CB, PPP6R1, PRELID3A, PRKCG, PRMT7, PRSS1, PSEN2, PSMD13, PSMD14, PSMD2, PTCD2, PTPN1,
PVRIG, PWP1, PYY2, RAB38, RAB8B, RAD51, RALGPS1, RBBP8, RECQL4, RESF1, RFC2, RFPL3, RNF113A, RPGRIP1, RPL23A, RPL7A, RPLP0, RPN1, RPS13, RPS19, RPS4X, RRM2, RSU1, RUBCN, SAP30,
SBF1, SDC1, SEC61B, SEMA4G, SF3B2, SF3B3, SH2D1A, SKP1, SLC15A1, SLC17A1, SLC1A1, SLC25A16, SLC25A17, SLC25A20, SLC34A1, SLC52A2, SLC5A4, SLC6A4, SLC9A3, SMAD4, SMUG1, SNX29, SOAT2, SORBS2, SOX2,
SPOCK2, SREK1, SSRP1, SSUH2, ST8SIA5, STAG3, STARD13, TAOK3, TBC1D10B, TBC1D2B, TCL6, TCOF1, TCP1, TEDC2, TFDP1, THOC1, THTPA, TIA1, TIMM50, TIPRL, TMCO1, TMEFF1, TMEM212, TMEM51, TPTE,
TRAIP, TTI2, TUBA1A, TUBA3C, TUBB1, UMOD, USP19, USP47, UTF1, VIL1, WASHC4, WDR77, WFDC8, XPNPEP3, ZFP37, ZFR2, ZMIZ1, ZNF276, ZNF281, ZNF324, ZNF365, ZNF484, ZNF562, ZSCAN16, ZWINT
